Gene set: Autoregulatory Mammary-Specific Stat5 Functions GSE72724 1
Species: Mus musculus
Database: Enrichr library RNAseq Automatic GEO Signatures Mouse
Study: GSE72724
Set type: genes differentially expressed between conditions of a GEO RNA-seq study

Up-regulated or higher (250):
Nucb1, Col5a3, Acaa2, Gm6916, Ifi202b, Prtn3, H2bc13, Klhdc7a, Gm12892, Mmp14, Cebpb, Acads, S100a10, Tagln2, Tspan11, Aebp1, Tspo, Scp2-ps2, Rpl27a-ps2, Calm3, Abhd4, A4galt, Gltp, Anxa2, Gm20481,
Gm10709, Gm16380, C130074G19Rik, Gm10052, Chi3l1, Fmod, Tpsb2, Ifi27l2a, Gm10241, Gm17383, Gm9522, Syde1, Lamb1, Pltp, Il17re, Basp1, Bik, Plac9, 2310022B05Rik, Igfbp4, Mrpl27-ps, Nab2, Gm10774, Galnt2, Gm4875,
Bcl2l1, Bcar3, Gm28439, Slpi, Nrtn, Hdac5, Rbm3-ps, Garnl3, Gm7862, Pdlim2, Efna1, Hebp1, Cnot12, Fgfr3-ps, Wscd2, Krt7, Rbp1, Dact2, Gm10132, Chst12, Man2b2, Eci2, Wnk2, Podn, Mrpl48-ps,
Gm6612, Camk1, Elapor1, Lmod1, Tesk1, Plod1, Btbd2, Tle3, Gm5510, Fau, Gstt1, Fxyd6, Gm4617, Kank2, Kansl2-ps, Il17b, Gm10232, Hyi, Tnfsf12, Gm8203, Ctsk, Gm8210, Mmp15, Gm15583, Vsir,
Gm5436, Mmp2, Gm12345, Trip6, Sbk1, Rps12l1, Ptk7, Triobp, Dpep1, Egflam, Esyt1, Ly6c1, Vill, Gm15190, Flot2, Ifitm2, Gsn, Dab2ip, Gm5417, Cldn4, Smo, Cbr1b, Vps72, Cldn3, Gm13841,
Homer3, Selenom, Prxl2b, Kifc3, Wnt5b, Erf, Fkbp10, Anapc11, Gm2174, Gas6, Dpt, C1ra, GM20499, Tspan9, Lrrc36, Dhrs3, Tbc1d2b, Tnip1, Mapk3, Penk, Cygb, Gadd45b, Mdk, Myh14, Lgals1,
Lamb2, Grap, Atp9a, Gm12161, Gm10356, Acy3, Gm15703, Csrp2, Dyrk1b, Gm29808, Selenbp1, Cd14, Ephx1, Dusp26, Rcn3, Mmp11, Nxph3, Ctif, Gm15725, Fzd1, Rps10-ps2, Gm43552, Pgap4, Cyb5a, Sh3tc1,
Numbl, Pdgfrl, Ech1, Gm42791, Aatk, Pold4, Wtip, Pcdhgc3, Hexa, Vwf, Rgma, Sox13, Plb1, Hdac7, Hspb1, Gm8186, Gm5537, Bcam, Olfml1, Mfap2, Kit, Erbb2, Uqcc3, Gm8494, Thra,
Serpinh1, Gje1, Lrrc32, Cbx3-ps6, Epn3, Foxi1, Slc45a3, Cwh43, Lpcat1, Gm12844, Plekhg5, Trim47, Wdtc1, Selenow, C1qtnf9, Ppp1r1b, Fcgbp, H2az2, Plxdc2, Pdlim3, Pcdhga8, Gm13889, Dtx2, Fzd2, Adh1,
Gm12418, Ubb-ps, Mt2, Gm12226, Gm21083, Gstm1, Atp6v1b1, Pdgfrb, Tmem37, Clic6, Mnmip1, Gna12, Lamc3, Igfbp5, Flot1, RP24-152F23.5, Pgam1-ps2, Mef2b, Gm13328, Gm5540, Timcc-ps1, Junb, Agpat3, Emp2, Cxcr4

Down-regulated or lower (250):
Clec2d mt-Co3 Gm2897 Slc30a4 Scfd1 Plaa Fam8a1 mt-Nd1 Gm21092 Pten Syncrip Zfp654 Tmed5 Fyttd1 Elovl5 2310057J18Rik Gda Magt1 Purb Rbm25 Gnai3 Rap1a GM20425 Il15 Rbis
Zc3h7a Tchh mt-Nd5 Nipa2 Ppp2r3a Ugcg Ogt Phip Tmed7 Rpl39-ps1 Ascc3 Rora Gm12191 Ibtk Ube2g1 mt-Nd4 Tent2 Pole4 Tmem263 Ttc14 Cnot6 Ube2v2 Cltc Usp9x Ap3s1
Rc3h2 Kras Psma3 Rpl22l1 Yipf4 Gm10221 Vps35 Arglu1 Smarca5 AW549877 Selenot Rpl39 Pik3c2a Rps15a-ps7 Clcn3 mt-Nd2 Gnpnat1 Xpo1 N4bp2l2 Lgr4 Zfp961 Mindy2 Bpnt2 Zfp617 Tmx3
Syt9 Katnbl1 Gm29216 Rasa1 Srp54a Gdi2 Ugp2 Ube3a Naaladl2 Acot6 Ireb2 Ap3m1 Gm14681 Cyp51 Mgat2 Top2b Odc1 mt-Co2 Prpf40a 2610021A01Rik Slc39a6 Wls Yme1l1 Zfp518a Trpm7
Mtpn Vamp7 Hnrnpdl Gnb4 Ammecr1 Zranb2 Fndc3a Sanbr Dmxl1 Tm9sf2 Srsf10 Septin7 Gmfb Golph3 Rab10 Cul3 Ptbp3 Dmd Far1 Asah1 Cpeb2 Ttpa Tfrc Uqcrb Hspa13
Sc5d Iigp1 Rab6a Nop58 Larp4 Exoc5 mt-Atp6 Yipf6 Stt3a Zfp950 Tmem64 Zfp397 Dcun1d5 Atp11b Chordc1 Psme4 Ppp6c Nus1 Ero1a Rnf128 Naa15 Hif1a Ube2d3 Gm15542 Ube2w
Dennd1b Tram1 Gmps Ptges3 Mcts1 Nufip2 Gm28438 Gm7206 Abcb7 Capza2 Cdc50a Mki67 Capza1 Rlim Deptor Gm13461 Eif5 Hook1 Usp53 Tmem41b Erlec1 C1galt1c1 Mospd2 Sumo1 Nampt
Arl8b Tmem167 Ssr3 Retreg1 Fchsd2 Ythdf3 Tank Gspt1 Usp34 Yes1 Usp14 Tbc1d8b Gm9797 Cpeb4 Atp6ap2 Prpf39 Uchl5 Ranbp2 Gpbp1 G2e3 Cd2ap Phf20l1 Tlr3 Steap2 Cdc27
Arl5b Relch Mob1b Tasor2 Paip1 Atp2c1 Angpt1 mt-Cytb Zfc3h1 Gm12693 Eif2s2 Akap19 Edem3 Ppp1cb Dnajb9 Ppp3r1 Itfg1 Pnpt1 Trim33 Slc25a46 Slc33a1 Mal2 Vma21 Sec24a Miga1
Gm10273 Prkaa2 Rps27a-ps3 Asns Amd1 Naa50 Mmgt1 Ergic2 Atp13a3 Orc4 Rap1b Zfp638 Pde7a Pthlh Yod1 C1galt1 Plcxd2 Galnt3 Dhx36 Psmc6 Abce1 Eif3j2 Azin1 Cd36 Sacm1l
